Gene set: Chronic Lymphocytic Leukemia (Chronic B-lymphocytic leukemia) UMLS CUI-C0023434 human GSE26725 sample 745
Species: Homo sapiens
Database: Enrichr library Disease Perturbations from GEO
Study: GSE26725
Set type: genes differentially expressed in disease samples or models against controls
Resource: http://www.ncbi.nlm.nih.gov/geo/

Up-regulated or higher (241):
ANKRD36 ZNF831 WNT3 MCEMP1 MNMIP1 MSI2 SFTPB LINC02909 GRAMD1B SNCA SLC4A1 SELP ZC3H7A HEMGN SLC45A4 SFMBT1 GFI1 LINC00515 SPRY2 ACSL1 OPTN ZNF322P1 IMMP2L EOGT ZNF177
LOC100506076 LINC00525 H1-2 PYHIN1 ABCA9 CHDH TESC CA1 BMPR2 TMEM116 ATXN1 BAMBI BMF ADRB2 DLGAP1-AS1 IGFLR1 PNMA2 GABRB2 PRTFDC1 ADTRP PGRMC1 LOC100507372 HBB WDFY1 PTPN7
BSPRY LPIN2 ANKRD20A9P SCCPDH ARHGAP44 BATF KIF21A LOC401068 IFNG ANKRD20A11P PHACTR2 MBOAT1 IL17RB SERPINF1 BAX SPAG4 CA2 RUSC1-AS1 LPL SYNE2 BPGM TRIM58 PMAIP1 PNMA1 CCDC68
FMOD SPIN4 UBASH3B LEF1 LRRN1 HBQ1 APBB2 CTLA4 LOC100506979 GMPR LOC100130360 TNFSF9 BAGE4 TNF MTERF2 CYSTM1 TSIX LINC00158 WDR91 ZAP70 MACIR KLRC3 KLRG1 SLC14A1 FBXO15
TXLNB PIGR LOC100505650 DMKN LOC100507315 DBI DGKG MIR155HG TNFRSF1A FKBP1B NUDT6 HBG2 IFI27 CABLES1 CPEB1 CTPS2 AKAP12 LOC100507557 LOC100132741 SPATS2L MMP9 TGFBR3 CLEC4C IL2RA SH3BGRL2
LONRF3 CHKB-CPT1B HBD MYO5C SGPP1 LOC100510649 APTR COL9A2 H1-4 NINL C6orf62 FAXDC2 CELSR3 VMP1 LOC100507025 BCAR3 USP44 FRY-AS1 PHEX ALAS2 PWAR5 CCDC88A GPM6A TRAJ17 TOX2
ID3 GZMH LINC00260 CCL2 EPB42 TM2D3 WFDC21P STAM KMT2C COL9A3 FRY XK LOC389834 GTSF1L TRAC LOC100190986 BCAT1 APOD WHRN SLC22A15 SYTL2 ENPP2 CLNK CCL4 ABCA6
HACD1 INPP5F H2BC4 IGFBP4 LOC100506728 UCN CEACAM21 C2orf76 DCLK2 SUPT3H LAG3 XIST RAPGEF3 MCOLN2 TIGIT H2AC19 TEAD2 ROR1 WSB2 GCLC LOC389831 NOSIP ATOX1 KIF28P LOC100506476
FCGR3A GAB2 MAP4K5 CNTNAP1 ADM ZBTB34 ZNF415 UGCG CDK2AP1 NEK3 HBA1 PFN2 CRYM SELENBP1 TMEM140 PIM1 TIPARP SEPTIN7-DT NOD2 C19orf33 IL18RAP HBM TSPAN5 CCDC191 PRC1
PHTF1 KRT1 PGGHG IL18R1 GBP2 ACSM3 F8 AHSP NUAK1 DCAF12 TRIM23 FILIP1L ATP2B4 PDGFD MGAM APOBEC3G

Down-regulated or lower (359):
AASS ADAP2 ADGRD1 AHR ANK3 ANKRD33B ANKRD36BP2 ANXA1 ANXA4 ANXA6 APOBEC3A APOBEC3B AQP3 ARHGAP32 ARPC3 ARRB2 ARRDC4 ASGR2 ATP10D ATP2B1-AS1 BANF1 BANK1 BCL7A BEX5 BHLHE41
BIRC3 BLCAP BMS1P20 BTK BTNL9 C12orf42 C12orf75 C16orf54 C1orf115 C5AR1 CACNA2D3 CAMK1D CBLN3 CCDC102A CCL28 CCR6 CCR9 CD101 CD14 CD180 CD1A CD1C CD1D CD22 CD302
CD33 CD37 CD38 CD72 CD79A CDC20 CDCA7L CDKN3 CEACAM8 CEBPD CENPV CES1 CFD CFP CHAC2 CHAD CHRM3-AS2 CLC CLEC10A CLEC4A CLIC3 CLIP2 CMTM7 CNFN COBLL1
CORO2B CPAMD8 CPNE5 CPVL CR1 CR2 CRIP1 CSF1R CSGALNACT1 CST3 CSTA CTNND1 CYAT1 CYRIA DBNDD1 DDOST DDX3Y DEFA3 DENND3 DISC1 DLGAP5 DNAJC5B DOK7 DSP DTL
DTX4 EBF1 EBI3 EBPL EGR1 EIF1AY ELL2 EPB41L2 EPHA4 EPHB6 F13A1 FAM169A FAM30A FAM50B FBLN5 FCER1A FCN1 FCRL1 FOLR3 FOS FOSB GALNT6 GANAB GAPT GAS6-AS1
GCNT1 GEN1 GGH GLDC GLIPR1 GNG11 GNG3 GNG7 GPAT2 GPR183 GPRC5D GRAMD1C GRAP GUCD1 HCK HES1 HIP1R HLA-DQB1 HLA-DRB4 IGHE IGHG2 IGHG4 IGHV1-69 IGHV2-70 IGHV3-23
IGHV4-59 IGHV5-78 IGK IGKC IGKV1-5 IGKV1D-8 IGKV1OR2-108 IGKV3D-15 IGKV4-1 IGL IGLC7 IGLL3P IGLV1-36 IGLV1-40 IGLV2-11 IGLV2-23 IGLV4-60 IGLV6-57 IL1B IL2RG IL6 ITGA4 ITGB2 ITGB2-AS1 ITM2C
JAM3 JCHAIN JUNB JUP KBTBD11 KCNG1 KCNH8 KCTD12 KDM5D KIR2DS2 KLF2 KLF3 KLF4 LAIR1 LAMC1 LBR LCN6 LDOC1 LGALS2 LGMN LINC00324 LINC00996 LINC01013 LINC01215 LMNB1
LOC100128868 LOC100131993 LOC100287927 LOC100505608 LOC100505946 LOC100506098 LOC100509635 LOC100510485 LOC101927438 LOC102606465 LOC284837 LOC401312 LOC541472 LOC613266 LOC643733 LOC652493 LRRN3 LSP1 LTF LY6E LY86 LYZ MACROD2 MAFB MAGOH
MAL MAP3K20 MAP3K8 MAP4K4 MARCKS MILR1 MIR23AHG MLIP MOB3B MPEG1 MS4A1 MS4A14 MS4A7 MTARC2 MYADM MYDGF MZB1 NCAPG2 NEIL1 NELL2 NET1 NLRP7 NME4 NOG NPIPB15
NR3C2 NR4A2 NRGN NRIP1 NRM NT5E NUCB2 OLIG1 OR2A9P OR7D2 P2RX5 P2RY14 P2RY8 PAG1 PARM1 PBK PCLAF PDIA4 PDIA5 PDK1 PF4 PIK3C2B PKIG PLA2G7 PLAC8
PLAG1 PLD4 PLPP5 PMEPA1 PPBP PPP1R14A PPP1R15A PRKACB PTGS1 PTPRK PTPRN2 RAB30 RAB34 RASGRP1 RETREG1 RPS4Y1 RRM2 RTN1 S1PR4 SASH1 SATB1 SCML1 SCN3A SCPEP1 SDF2L1
SDR16C5 SEPTIN1 SERPINB9P1 SESN1 SESTD1 SGK1 SHCBP1 SLC38A11 SLC45A3 SMAGP SNX22 SNX29P2 SORL1 SOX4 SOX7 SPC25 SPI1 SSPN STAG3 STEAP1B SYBU SYNPO TAGLN2 TLR10 TMEM156
TMEM170B TMEM273 TNFRSF17 TP53 TPD52 TPST1 TPX2 TRAPPC1 TRIB2 TRIM28 TSPAN13 TSPYL5 TUBB6 TUSC1 TXLNGY TXNDC5 UBE2C UBE2E2 UBXN11 UGT2B17 USP6NL USP9Y VAMP2 VCAN VPS37B
VSIR WASIR1 WDFY2 ZBTB16 ZNF296 ZNF502 ZNF608 ZNF618 ZWINT
